Artesunate_CHP-212
Homo sapiens, Harmonizome dataset Tahoe Therapeutics Tahoe 100M Perturbation Atlas

Artesunate perturbation in CHP-212 cell line (Tahoe Therapeutics)

Set type: drug perturbation
Association: gene-drug perturbation associations by differential expression of gene following drug perturbation
Measurement: gene expression by RNA-seq

Increased expression (100):
FMN1 HSP90AB1 ITPRID2 RPL3 EEF2 AKAP12 TPST1 DDX1 LPIN1 THSD4 THBS1 PTEN KLHL13 SET SPTBN1 APP MYH9 TLE4 DST HNRNPA1 ADAR DSCAM VEGFA RUNX1T1 PSD3
RNF213 SRRM2 GLCCI1 PCBP2 PTPRE ARHGAP9 MYCN DNAJC5 CTNNB1 SIK2 MAP3K1 PRKAR1A GOLGA4 PTPRK LGR5 TRIO AOPEP BPTF ADAMTS9 ANTXR1 NALF1 AMOTL1 MYO6 TENM4 ZFC3H1
PALLD RET DYNC1H1 COPA GPATCH8 DDX17 GULP1 ZMIZ1 RIGI HNRNPU TPM4 CUL1 MEIS2 BICD1 GNG2 MCL1 STAT3 APLP2 PLEKHA4 PRRC2C RPL4 HSPA8 CANX CSDE1 TPR
LDHA PLAT LIMCH1 KLF7 ANKRD17 RBM6 DPH6 ARIH1 EIF3A COL6A1 RSL1D1 FLNA COL4A2 PDE10A XRCC5 BRD2 SLC6A6 CPNE1 NRP1 ARID5B NES VCL CCDC57 COL4A1 PRRC2B

Decreased expression (100):
IGF2 LSAMP GAPDH HSPA5 NRG1 GBE1 VIM NREP LINGO2 PTMA FNDC3B GPC5 CPED1 EXT1 SCD RBMS3 DTNA RPS6 FAM13A HSP90B1 KMT2E WDR45B P4HB ROBO2 FRMD4A
IL1RAPL1 PLCB1 ACTG1 RACK1 RPL34 AKT3 RPL38 MAML2 CD36 RPL31 RPLP1 RPS25 RPS12 PKM RPS24 CSMD3 SPAG16 NDRG1 DIAPH2 NPEPPS SLC8A1 RPL19 HSP90AA1 KMT2A MAPK10
UNC5C LRRC7 RYBP IER3 PDIA3 ZCCHC7 EIF3E ROBO1 RPS8 GMDS CADM2 CUX1 SCLT1 MBNL2 RPS23 BNIP3L RPS19 ST6GALNAC3 CA12 SNAPC3 LARGE1 UBE2E2 MDM2 SOX5 BCAS3
QKI TANC2 RPS5 P4HA1 PRR11 TOP2A RAP1B ZNF804A PRKRIP1 PHF20 ANGPTL4 DENND4A ANKHD1 SOS1 EGFR CDH13 SLC25A36 RPS27 SBF2 SMYD3 PJA2 NME2 PNRC1 CTNNA1 TRPC4AP
